Screen: Cell-essential genes in LNZTA3WT4
Species: Homo sapiens
Database: BioGRID ORCS
Description: Genes with a Scaled Bayesian Factor (BF) greater than 0 were identified as fitness genes (hits) for this cell line in this CRISPR screen. The modified BAGEL analysis computed gene-level BFs by the sgRNAs by averaging them instead of summing them. A 5% FDR threshold was used.
Cells: LNZTA3WT4 (Astrocytoma Cell Line)
Setup: Timecourse, 14 Days
Phenotype: cell proliferation
Library: Human CRISPR Library v.1.1 (CRISPRn, knockout, Cas9)
Format: Pool, negative selection
Genes scored: 17995
Analysis: BAGEL
Hit criterion: Score.1 (Bayes Factor) > 0.0
Study: Behan FM (2019), PMID 30971826

Hits (1711):
EIF6, TUBA1B, LSM2, PSMD6, DDX54, CTDP1, RPL24, UBE2I, POLR3K, GUK1, ALDOA, ABCB7, RAB1A, PSMG4, PSMD11, PSMA6, PSMA3, PRPF38A, PRPF19, PRELID1, POLR3H, POLR3A, POLR2K, POLR2G, POLR2F,
POLR2D, POLR2A, POLD1, PHF5A, PHB2, PHB1, PFDN6, PCNA, PAK1IP1, NUBP1, NPIPA5, NOP58, NIP7, SNU13, NEDD8, NCBP1, CIAO3, MFAP1, MED14, MED11, MAK16, MAD2L1, LSM3, LONP1, KIF23,
KIF11, IPO11, IARS1, HSPE1, HSPD1, HSPA9, HSPA8, H3C13, H2BC21, H2BC7, H2BC3, GTPBP4, GTF3C5, GPX4, GPN2, FAU, FARSB, ESPL1, EIF3F, EIF3B, EIF3A, EEF1A1, DYNLRB1, DTL, DHDDS,
DDX56, DBR1, DARS1, CPSF3, COPB1, CHMP2A, CDK1, CDC27, CDC16, CCT6A, CCT3, CCNK, CARS1, SPOUT1, BIRC5, BCL2L2-PABPN1, AURKB, ATP6V0C, ARL2, AQR, ALG1L1P, YRDC, YARS1, XAB2, WDR43,
VCP, USP39, UBL5, UBE2M, UBA52, POLR1F, TRAPPC1, TOP2A, TONSL, TMED10, TIMM9, TBL3, SS18L2, SRSF3, SRSF2, SRP54, SOD1, SNRPG, SNRPF, SNRPE, SNRPD3, SNRPD1, SNRPA1, SMU1, SMC5,
SF3B5, SF3B3, SF3B6, SARS1, RUVBL2, RRM1, RPSA, RPS7, RPS4X, RPS3, RPS29, RPS28, RPS19, RPS18, RPS15A, RPS15, RPS14, RPLP2, RPL7A, RPL7, RPL6, RPL5, RPL37A, RPL36A, RPL34,
RPL32, RPL31, RPL30, RPL3, RPL26, RPL23A, RPL23, RPL21, RPL18A, RPL17, RPL15, RPL13, RPL12, RPL11, RPF2, RPAP1, RPA3, RGPD6, RAN, NAT10, PSMC5, RPS21, XRCC6, WDR33, RPS23,
PPIL2, TRMT112, SNUPN, WDR18, RCC1, MCM2, TRIM37, VRK1, HMGCS1, PMPCB, CKAP5, RPP21, SSU72, RPL36, LAS1L, RPS20, FAM86B1, CRNKL1, PPP1R12A, PPIA, RTF2, POLR2B, RPL19, PGD, NUTF2,
ATP2A2, PUF60, MED4, DDX47, INTS11, NAA50, SRP19, NUP133, INTS9, VPS25, CSE1L, NARS1, CCT8, THOC2, RPS8, PSMC6, MED20, UPF2, TRNT1, PSMA2, RPL27A, PSMB3, UBTF, PAFAH1B1, RACK1,
TSLIG1, SPC25, WDR77, ERCC3, ABCE1, EIF4A3, CDC7, SRSF7, DYNC1I2, UTP6, SEC13, PPAN, KPNB1, KAT8, PCID2, CIAO2B, DTYMK, SPC24, VARS1, SACM1L, TUBGCP4, RBM17, NSL1, MAT2A, EXOSC2,
TTC27, RPS11, PKMYT1, OGT, GPHRB, PRKRA, UXT, U2AF1, BRF2, RPL8, NOP56, ALG2, PNO1, EIF5A, PCBP1, C19orf53, COPS5, ATP6V1C1, RPA2, PRC1, ALG1, EEF2, AARS1, RPS12, SF3A3,
POLR3E, SBDS, WDR75, RPS5, RBM25, CDT1, LUC7L3, PMF1, CCNA2, TRAPPC8, TYMS, H2AB1, RBMX, ACTR10, COPB2, NAA38, DHX9, EIF3D, RCL1, ILF3, LSM7, TRAPPC3, GTF2B, EFTUD2, GTF3C4,
RPS16, TUBGCP3, PPP4C, SMC6, DDX21, RBBP4, RPP38, PRPF31, PRMT1, MDN1, KARS1, CDC20, GTF2E1, NHLRC2, SUPT5H, SKIC8, PSMD3, SURF4, PES1, CNOT3, MCM7, MZT1, PSMD12, HEATR1, POLR3B,
ECD, CWC22, CENPM, ORC6, NVL, SNRPB2, DAD1, SRBD1, TCP1, SNRNP25, RNF20, HNRNPL, WDR1, KANSL2, DHX15, POP5, DDOST, DDX49, METTL16, NAA15, RIOK2, LYRM4, CHEK1, TANGO6, POLR2C,
POLE, SF3B2, RSL24D1, PRAMEF6, CINP, MPHOSPH10, TIMM13, POP1, HYPK, PAM16, PSMC4, EXOSC4, RBX1, U2AF2, HNRNPH1, ACTB, PSMB6, NCBP2, EIF1AX, TMA7, LSM5, KCMF1, DKC1, CSNK1A1, TBC1D3F,
NIFK, MRPL21, EIF2B2, NUDT21, TM9SF3, TICRR, ACTL6A, AP2M1, POLR1B, VIRMA, SF3B1, PRPF40A, WDR25, TOP3A, GTF2A2, INTS6, MED28, GTF2E2, ERH, FGFR1, COPS2, TIMM10, NRDE2, ZCCHC9, NPLOC4,
LSM4, SETD1A, NSF, CAPZB, PMF1-BGLAP, RACGAP1, MED6, FCF1, RPS27A, DHFR, PSMB5, RPLP1, RBM14, HJURP, SMC4, GGPS1, ZNHIT2, PSMC3, ANKLE2, PSMC2, PPIL4, NUF2, EXOSC6, ANAPC10, PDCD11,
GINS2, DDX5, DHX37, GNL3, KIN, RRN3, SUPT16H, PSMA7, ZBTB35, ELAC2, CDC23, RPL10A, PRIM1, INTS2, DDX51, HSCB, SMG6, ARIH1, DIMT1, HNRNPK, MYBBP1A, USP5, TBCD, UFD1, LARS1,
BCAS2, CDK9, BYSL, EIF2B4, SNAPC1, PLK1, SRSF1, ATP6V1A, IFITM3, CHMP4B, NAPA, ELOB, DNAJA3, RBBP8, POLA2, TUBG1, TOP1, SNRPD2, WDR3, SLF1, PITRM1, BMS1, LETM1, MED31, CENPN,
TXNL4B, RPL13A, SNRNP200, SCFD1, RHEB, ATP6V1B2, THOC7, GMPS, FBXW11, BRF1, PRMT5, LRR1, COPZ1, PRPF38B, DUT, UTP18, USPL1, TRIAP1, UTP4, URB2, NOP14, RPS13, SUPT6H, BOP1, SAE1,
GET3, MYH9, GPKOW, GPN1, COPS6, EIF3CL, ARGLU1, CENPA, HDAC3, DNM2, POLR3F, BUB3, GSPT1, PPP1R8, RPL18, RRS1, PRELID3B, SPCS3, VPS28, PREB, POLR1C, PSMB4, NSMCE1, AK6, CHAF1B,
CDS2, PCYT1A, GINS4, NOB1, RINT1, TSR1, NSMCE3, RANGAP1, TSR2, COPA, POLR2L, SNRPB, TXN, HCFC1, PSMD2, ATR, PRAMEF5, CCT7, GNB1L, RABGGTB, GINS1, TAF1C, MCM5, ZWINT, NOL8,
THOC3, DMAP1, IGBP1, DIAPH3, H2BC13, ARMC7, CEBPZ, RFC5, TUT1, RIOK1, CLP1, TOMM22, PPA1, MED27, NUP85, ANAPC4, NCAPG, MYC, UPF1, NOL7, GEMIN8, BUD23, EXOSC9, MMS19, ANAPC1,
RFC4, HAUS6, TARDBP, PWP2, SF3B4, SDE2, NLE1, KDSR, TP53RK, FCGR1A, EXOSC7, TEX10, PSMB7, FARSA, CTCF, MCM3AP, PSMD7, TUBGCP2, WBP11, EAPP, HARS1, PGK1, INTS4, SRSF11, DNAAF10,
PDCD7, SDAD1, PABPC1, SSRP1, SART3, PFDN2, AFG2B, WDR82, GAK, 729574, CDC123, CDC37, FGF4, RPA1, TXNL4A, CLNS1A, CPSF1, CUL3, POLD2, RAD51, HTATSF1, EIF2B3, DDB1, RPL14, RPS24,
IMP3, RNMT, RPS9, URI1, SON, RPLP0, PSMA1, PPP1CB, NRF1, DDX10, CTNNBL1, RFC3, NUS1, TAF6, RPP14, DDX59, RPP30, C3orf38, HINFP, CPSF2, NOC4L, PRPF8, INTS5, NHP2, VOPP1,
ATP6V0D1, CCT2, HAUS3, GTF3C2, RRP9, TRAPPC11, SYVN1, CRCP, RNPC3, SKP1, RBM22, LSM11, NUP160, MTREX, MCM4, POLR1H, TRMT5, IMP4, NRBP1, EIF3I, NGDN, DCTN4, CCAR1, SKA1, WARS1,
GRWD1, WDHD1, SNAPC3, PPP2R1A, MCM6, SNAPC2, SPDL1, DONSON, RRP7A, HAUS1, PSMA5, TBCB, LTV1, TARS1, TOPBP1, GARS1, MED21, GTF3C1, ATP1A1, ATP6V1E1, NUBP2, NEDD1, RTEL1, EXOSC3, THOC1,
CCT4, CENPW, OSGEP, PSMD1, RRP15, EIF4E, DSN1, XRCC5, ALYREF, TIMELESS, TPR, NKAP, AFG3L2, RARS1, HAUS7, MED22, INCENP, NOL9, HUWE1, NUP98, TXNRD1, HAUS4, RRM2, SF3A2, XRN2,
TSG101, FDX2, SLU7, RPL4, GTF2H2C, SNAPC4, CHERP, GFER, CDK7, POLR2H, RPS2, PSMD13, CDC45, CHCHD4, WDR46, H2AC17, KANSL3, GPS1, GEMIN4, MMS22L, ALG14, H2BC9, H2BC4, SNW1, ETF1,
NSA2, SF3A1, RNF113A, PSMB2, ELL, ALG11, COPS8, EIF1, EIF3E, ZPR1, PKM, ORC4, GEMIN6, CIAO1, DDX20, HNRNPC, RBBP5, NMD3, SBNO1, SYMPK, NOP16, U2SURP, CDIPT, NPM1, PPIE,
DNAJC11, UROD, PTPMT1, EIF2S1, SAP18, GRB2, AAMP, THG1L, TAF1B, POP4, WBP1, NUP155, BCCIP, NFATC2IP, NOP10, NDRG3, MEPCE, POC1A, INTS8, DPH3, CLEC18C, EIF2B5, UTP25, CSTF3, GNL3L,
RPL27, PTDSS1, WDR70, RPL22, SNRNP70, H2AC14, NOPCHAP1, GEMIN7, PRPF6, PSMA4, NOC2L, SEM1, UBE2C, TIMM23, PLK4, DDX52, PFN1, SEC61G, POLR1A, EIF5, UBE2D3, UTP20, THOC5, UBA2, NFS1,
NOL6, DHX16, GBF1, SPCS2, NACA, ATP5F1A, CHMP7, SNF8, NUP214, SMARCA5, NDOR1, DEFB114, SNRNP27, CDC5L, UFC1, MTOR, BUD31, EIF3J, LSM10, RASA4, BNIP1, TUBB, POLR3C, PGAM4, ATP6V1D,
TAF1A, ELP1, GTF2F1, YAE1, SRCAP, ATP6V1G1, CDAN1, ABCF1, SFSWAP, TRAPPC13, GABPA, GABPB1, DNAJC19, HNRNPU, GOSR2, YJU2, GET1, NUDC, RPS6, RPL35A, METAP1, TTC1, NOL10, RBM39, SMG5,
SIN3A, BCL9, SSB, RBBP6, POLD3, ASIC1, TFRC, EXOC3, ZNF407, CDC73, RPN1, SLC26A10P, KRTAP5-10, SRSF6, RNGTT, SMC1A, PCBP2, MASTL, GTF2H4, WDR36, POP7, HAUS5, TIMM29, KRTAP4-11, DCTN5,
GEMIN5, TMA16, SDHC, RPL35, PMPCA, UBB, ACTR1A, RSL1D1, FNTA, TUBA1C, RPL37, COPE, ZBTB11, RRP1, SMARCB1, EIF3M, KRR1, STX18, H2BC6, ELOC, PSMD14, MED17, DIS3, ISG20L2, PPP1R10,
CENPC, SNRNP40, NUCLEOLIN, SLC4A7, DENR, INTS15, RPS25, PPP1R7, LSG1, SRP9, PDRG1, TIMM44, CDK5RAP3, SNAPC5, PSMG3, CHMP6, MRPL10, DDX18, AATF, RPTOR, RAE1, ATP5MG, GRPEL1, TMEM183A, TUBGCP5,
BPTF, RPL38, GTF2H2, POLR1E, DHFR2, TRAPPC2, TAF10, EXTL3, EIF3G, DDX41, RAD17, NSMCE2, EXOSC8, TAMM41, ARCN1, SAMM50, LCE2A, NCAPH2, DYNC1H1, VHL, USP36, PLRG1, CHAF1A, RPN2, PHAX,
ERCC2, COG8, TFIP11, EEF1B2, TOMM40, DDX11, MED30, NUMA1, MFN2, RPE, NUP43, DDX27, MCTS1, HAPSTR1, CTPS1, WDR5, TNPO3, MTBP, RTCB, AP2S1, POLR2I, TTC4, LSM6, CDC42, TAF1,
NDC80, PPP1R2, ATXN10, SUPV3L1, COG1, NCAPH, UBE2S, FAM32A, WTAP, CDK11A, INTS10, ACTG1, SF1, DCTN3, CCT5, PISD, ATP6V1H, SRRT, RTRAF, MRPS31, CCNH, SMG7, UBA5, ABT1, PABPN1,
ZZZ3, PCF11, CHORDC1, PWP1, FBXO5, POLR2E, RPL7L1, ZNG1C, RABL2A, SGO1, GINS3, INTS13, UTP15, SCAP, WDR12, RNPS1, EIF4A1, MED18, TRAPPC5, BANP, MCM3, NAA10, UBA1, GPN3, OTOP1,
ELP5, GGTLC2, SYS1, MRPS14, MAX, DDX6, NUP50, FNTB, DHX8, DHX36, ZC3H13, SLC39A7, DNAJC9, LIN52, DNAJC17, THAP1, SMG1, POMP, FEN1, EIF3C, NOLC1, RBM19, SLC35B1, INO80, VDAC1,
SRFBP1, TRPM7, LEMD2, LCE1A, ADSS2, SKA2, ESS2, SKA3, CLSPN, SNRNP35, CCDC59, KRTAP4-2, TMX2, KRTAP5-6, SYF2, NPAT, ISCU, FECH, BRIX1, ADSL, RMP64, SENP6, RHOQ, NUP62, CDIN1,
PNN, PPIL1, TPX2, ZNF830, H4C11, CTDNEP1, H2BC8, YBX1, CCDC86, NOM1, ATP6AP2, NUP88, MRPS10, RPS10, H2BC15, POLR2M, THAP12, NSMCE4A, GPI, TACC3, INTS7, TELO2, KIF14, NDUFAB1, ATP5PO,
PNPT1, KDM8, ROMO1, IPO13, TTI1, YY1, EAF1, GTF3C3, SUMO2, PRAMEF22, FNBP4, TPI1, RAB6A, AMD1, ANAPC2, MAGOH, RFC2, SLC7A6OS, NUP35, NUP205, PIGY, KRTAP9-4, GTF2A1, UQCRFS1, PLGLB2,
BET1, DPY30, TCOF1, CTU2, PSMB1, FTSJ3, CAB39, KRTAP5-11, TAF2, DCTN6, MED29, GOLGA6A, AURKA, WNK1, TUBGCP6, SRSF10, RPP40, ZNG1A, ATP6V0B, SVBP, CWF19L1, COPS4, PRR13, FDXR, TSC22D2,
UBE2NL, PTPA, COX7B, RIC1, NCAPG2, OPA1, UBE2L3, CCDC12, RFT1, MRPS35, HMGA1, MRPS21, OIP5, NUP153, NCKAP5L, WDR74, COPG1, EXOSC5, NCAPD3, NUTM2F, PSMC1, TERF1, PCM1, EIF5AL1, SCGB1C1,
GPR61, MED26, MTIF2, CMPK1, ZCRB1, RMP24, SAP30BP, BAK1, SPRR1A, USP37, MRPL35, TXNDC17, RAD1, CENPL, ORC1, FGF3, GET4, HNRNPD, GTF3A, KRT86, RTF1, CFAP298, PRP4K, CIAPIN1, CACTIN,
TTF1, EIF2S3, GLE1, NAA20, RPP25L, DHX38, KCTD10, VPS54, ATP6V1F, AFG2A, SUDS3, FXN, PTPN11, GLRX3, PDCD5, GEMIN2, ELP3, AMBRA1, PRCC, TFDP1, RPF1, H3-4, TTI2, RPL28, NUP58,
ZNF236, SPRR1B, KCNJ9, RNF4, EEF1G, ERVW-1, ACIN1, ALG10B, NAE1, TSEN2, FSAF1, CFAP20, SLC9B1, AIRIM, EIF2S2, H2BC17, MARS1, MRPL50, MARS2, ALG13, ACTR2, GNL2, DERL1, SLBP, TRRAP,
TAF7, SUCLA2, DEXI, CHMP3, SRPRB, POM121C, EWSR1, RBMXL1, LCE2C, AGAP6, H2AC6, ACO2, SUGP1, RPAP2, KRTAP4-8, CALM2, CRLS1, RASGRP2, NOL12, CCP110, DBF4, DHX35, HNRNPM, HAUS2, ARID2,
ANAPC5, EFL1, TIMM22, RRP36, CTU1, CNOT7, TIPIN, GOLT1B, SFPQ, METTL14, CDK4, H2BC11, CLTC, E4F1, CEP44, UNC50, NADK, DDX24, NUP54, BANF1, MCRS1, UTP11, PDZD9, FMC1-LUC7L2, RPS19BP1,
MLX, LTBP3, UTP14A, ESF1, CENPH, ZBTB17, DNTTIP2, PPP2R2A, YARS2, RAMAC, PELP1, WDR7, IGHMBP2, BTF3, EPRS1, TPRKB, AMY1B, RNF103-CHMP3, YJU2B, CKS2, CAND1, ZNF207, MRPL46, ARL11, TMEM258,
VMA12, INTS14, CMTR1, KRTAP5-1, ELP2, TPT1, RABGGTA, UBR4, ZC3H18, POLR1D, GTF2H1, MRPS34, PTMA, FKBP1A, LMNA, TUFM, H2AB2, CDCA8, PYURF, MRPL34, MRPL49, EGR2, CENPE, ADAT3, COG4,
CTR9, APIP, RPL36AL, BMP8A, UBA6, COX17, KNL1, TTK, ELOF1, H2AJ, TIPARP, WAPL, SNRPC, PPP2CA, TFB2M, SHQ1, SUPT4H1, SSX2, GPHRA, DNLZ, DDX46, TBCE, ENY2, STRAP, TFAM,
SOD2, RFC1, POLA1, ANAPC11, OSBP, MRPS33, NBAS, RAD51C, TRIM49D1, SPRR2D, MIS18A, NOC3L, CAD, FCGR1BP, INTS1, SSX4, P4HA1, MCM10, QRSL1, SRF, CD86, DCTN2, CENPI, DOHH, ZC3H8,
GART, H2BC5, TADA2A, FDPS, PGS1, POLE2, AIFM1, ELP4, WRN, WDR55, MRPL51, MRPL19, MTAP, MT2A, CSTF1, KIF2A, USP10, AHCTF1, DSCR4, MOB4, FCER1A, SCG5, KIF4A, NFYB, PTTG1,
COX6B1, TKT, USP9X, BTAF1, B4GALNT1, IARS2, EIF4G1, HAUS8, ZNF492, NOL11, EIF3L, YKT6, SLC25A38, METTL5, MOCS3, CAMLG, CRIPT, NUP93, ATRIP, URB1, TAF1D, EIF4B, MRPL38, MCL1, ZNF593,
SURF6, MRPL47, CDC6, MRPL43, POU2F1, TBL1XR1, KRTAP21-1, MRPL57, DPAGT1, DUXA, TSEN34, SNX14, NDC1, ATP6AP1, NKAPD1, FAM91A1, DNMT1, GAPDH, CELSR2, PPP1R14B, DR1, USP7, BMP8B, NDUFB1, ARFRP1,
NCOR1, SRPRA, YTHDC1, ICE2, MRPL17, UQCRH, NFE2L3, PRPF18, ACTR6, XYLT2, GGTLC1, ISY1, MRPS25, BOD1L1, ASH2L, CDC40, MNAT1, BORA, MTFMT, KRTAP19-6, NDUFB10, SRP14, CDC25B, VCX2, RIF1,
DDX55, SRP68, CUL2, FOSL1, TRAIP, RPUSD4, TCEAL7, INTS3, H3C8, LUC7L2, PRPF39, SMARCE1, BUB1, SEC61B, SMC2, QARS1, CPSF4, MRPL41, SMC3, BAZ1B, EBPL, UBAP1, SEPSECS, AGAP2, CNOT1,
IPO7, PDE6H, MTERF3, MRPL45, MSTO1, UFL1, TUBG2, PRDX1, DRD5, POLR1G, MAP4K2, PNISR, NRDC, FERMT2, UQCR10, TSEN54, ARHGEF38, MRPL44, DDX50, CMC1, CENPT, MAP2K4, SYT15, ATP5F1C, PPP1R11,
CWC25, CEND1, PIP5K1A, HTATIP2, ACAD8, PERP, USP17L5, LIMS3, SASS6, EEFSEC, BACC1, PGGT1B, NDUFB9, LARP4, THEM5, RRP12, SEC61A1, H3C12, HAPLN2, TEAD1, RAD21, EBNA1BP2, ARPP19, HMGCR, CCDC174,
RPAP3, SNRPA, CTAG1B, SCD, INTS12, VPS18, EIF2B1, PPAN-P2RY11, LARS2, MRPL28, TEX46, NDUFB3, PSMG2, ISCA1, FOXK1, XRN1, UBA3, CSPG4, IDI1, WDR73, PSMD4, KNTC1, OXSM, NFYC, USP8,
POTEG, HSPA5, ADH5, NOP2, PPIB, EP400, BUB1B, MPRIP, ARHGAP6, ABHD17A, FBP2, TEFM, RBMX2, MRPS18A, JUN, RNF40, E2F3, MRPL27, UQCR11, COX20, LCE5A, RBSN, SPANXA2, UBE2A, RTTN,
MRPL11, NBL1, MRPL37, OSTF1, ARF4, YIPF5, DDX23, COG6, TAX1BP3, ZNHIT6, DHX33, BMPR1A, COIL, APEX2, C6orf89, MBNL1, LYSMD1, CEP192, EFHD2, CEP55, SFTA2, MED7, GMPPB, SMNDC1, MRPS28,
NFYA, MT1E, VPS72, H2AC20, PAX1, NUFIP1, XPO1, EIF1AY, FIBIN, SPANXN4, GATB, CAP1, EXTL2, DEFB129, OCIAD1, NUP107, TRNAU1AP, KTI12, FIP1L1, EOLA2, UFSP2, C2CD4D, HS6ST1, ZBTB39, KCNJ12,
HOXA9, PSTK, ISCA2, HMGCLL1, RNASEK, BDP1, STARD7, COX11, BLM, LMNB1, COG3
